Gene set: CRCGN011_HEPG2_24H:P22
Species: Homo sapiens
Database: Harmonizome dataset Carcinogenome Chemical Perturbation Carcinogenicity Signatures
Description: benzoin 4.97 um perturbation at 24 h in HEPG2 (Carcinogenome)
Set type: small molecule perturbation
Association: gene-small molecule perturbation associations by differential expression of gene following small molecule perturbation
Measurement: gene expression by L1000 assay

Increased expression (21):
LCN2, GPER1, AMDHD2, ABCC5, ADRB2, STK10, SNAP25, STIMATE, SSBP2, PRKCH, RBFOX1, COQ8A, MAPKAPK5, BTK, DDX49, ENY2, POLR2K, IGLL1, LAMA2, HTD2, NSDHL

Decreased expression (16):
IARS2, KDM3A, UGDH, MRPS2, FGFR4, ST6GALNAC2, HMG20B, GNAS, PSMB8, S100A10, DPPA4, GNG11, PAEP, ITK, HAS2, GPR171
